Organism: Mus musculus
Source: Enrichr library RNAseq Automatic GEO Signatures Mouse
Set type: genes differentially expressed between conditions of a GEO RNA-seq study

Up-regulated or higher (250):
2310022B05Rik Aatk Abhd14b Abhd3 Abr Acat3 Acsf2 Add3 Adgrb2 Afap1l2 Agt Ahdc1 Ampd3 Amz1 Angptl4 Ankrd6 Aqp4 Arhgef19 Arrb1 Arsg Asphd2 Atxn1 B3galt5 C1ql1 C4b
Capn1 Carhsp1 Cbs Ccdc136 Ccdc177 Ccdc80 Cdk18 Celsr1 Chadl Chi3l1 Chst1 Cldn10 Clmb Clu Cmtm5 Cntfr Cntn2 Col16a1 Cpe Cpne6 Csdc2 Csmd1 Cst3 Ctxnd1 Cyp46a1
Dapp1 Dclk1 Dcx Ddo Dhrs3 Dio2 Dkk1 Dnai1 Dtna Dtx1 Dusp15 Eepd1 Efemp1 Efnb1 Emp2 Enho Entpd2 Epas1 Eva1a Fa2h Fads1 Fads2 Fam219a Fbll1 Fbln5
Fbxo31 Fgf1 Flrt1 Folh1 Fry Fxyd1 Fxyd3 Gabra4 Gabrb1 Galnt3 Gask1a Gfap Gja1 Glis3 Gm10052 Gm11875 Gm12017 Gm12503 Gm12895 Gm12896 GM15662 Gm15732 Gm21981 Gm36858 Gm5210
Gm7694 Gm8730 GM9987 Gpr153 Gpr17 Grin2b Gucy2f H2ac23 Hmgcs2 Htra1 Igfbp5 Igsf3 Inhba Inhbb Insm1 Insyn1 Irf2bp1 Irgq Islr2 Itpk1 Kank1 Kcna2 Kcnk10 Kcnk2 Kctd4
Kctd5 Kif26a Klhl25 Lama2 Lars2 Ldb2 Lgi4 Lhfpl2 Lime1 Lingo1 Lonrf3 Lpar1 Lrp4 Ltbp3 Man1c1 Mapt Marf1 Mdga1 Mgll Mmp14 Mn1 Mras Myrip Naaa Nacad
Nacc2 Nat8f4 Nat8f5 Ndrg2 Neurod2 Nfasc Nfic Nfix Nherf1 Nhlh1 Niban1 Nid1 Nkain2 Ntsr2 P4ha2 Pacsin3 Padi2 Papss2 Paqr4 Paqr6 Pcdhga6 Pcdhgb1 Pcsk1n Pde1b Pdgfrb
Pdlim4 Pgm5 Phgdh Pitpnm2 Pla2g7 Plaat3 Pld2 Plec Plxna4 Pnp Pnpla3 Polr3h Ppp1r13b Ppp1r3c Mbp Psd2 Ptprt Pxdn Tns1 Pygb Rab11fip4 Rab30 Rab3il1 Ralgds Rassf10
Rd3 Reln Rhpn1 RP23-402O17.1 Rps6ka2 Sack1h Scrg1 Sema4a Serpina10 Sfxn5 Sgcg Shtn1 Sirpa Slc24a4 Slc30a10 Slc38a3 Slc7a2 Smim45 Snta1 Sntg2 Sorbs1 Sorl1 Sox10 Sp9 Spag1
Sparc Sphk2 Sptb Srcin1 Sybu Syne1 Tenm4 Tigd5 Tmie Tnnt3 Tom1l2 Trim2 Trim29 Tsc22d4 Tshr Tspan15 Tspan18 Tspan9 Usp54 Xkr7 Xlr3b Zbtb47 Zcchc18 Zfp185 Zfp708

Down-regulated or lower (250):
Lama1, Arc, Tmem63a, Trib1, Btg1, Gm18588, Gm20689, Usp18, Ccl2, Gm28437, Alpk1, Peli1, Dnajb9, Tent5a, Ildr2, Thbs1, Ppic, Gpx3, Cald1, Cp, Adam9, Nell2, Ccdc141, Btg3, Pnrc1,
Clcn5, Manf, Gm28438, Bach1, Zdbf2, Dact1, Sack1d, Hs6st2, Hsp90b1, Tceal9, F2r, Zbtb10, Nfkbiz, Cacng5, Ldlr, Plekha7, Tmed5, mt-Atp8, Aldh1a3, Smcr8, mt-Nd1, Rab8b, Kif18a, Tpm4, Otud1,
Wls, Creld2, Arl4d, Myo1b, Dapk2, Fnip1, Prr18, Kcnj2, Ifrd1, Sema3a, Ccnd1, Gulp1, Per2, Gpr50, Dusp5, Eln, Cfap43, Knstrn, Gcnt4, Hsd17b7, Col5a1, Errfi1, Lrrc8c, Pakap, F3,
Cdr2, Ca8, Cldn12, Pvr, Bche, Dnajb1, Fmr1, Ackr3, Gm4294, Chrdl1, Gm20458, Ext1, Ccn2, Umps, Arid5b, Klf9, Dusp3, Idi1-ps1, Arl5b, Tmem64, Pam16l, Cpd, Zdhhc20, Xylt1, Kitl,
Frmd4a, Cdh4, Stil, Cenpa, Zfand5, Npas4, Lypla2, Raet1e, Hic1, Nkd1, Abracl, Lypd1, Sorcs1, Mcl1, Hspa1b, Id1, Prpf38b, Lysmd3, Zfp770, Selenok, Slc43a1, Edn1, Chml, Rgs16, Gm10705,
Eda2r, Filip1, Fosl2, Gm28661, Spred1, Hnrnpa1, Mafk, Ca3, Znrf3, Chst2, GM28048, Insig1, Rab38, Senp2, Dusp4, mt-Nd3, Tnfaip3, Gm8818, Spty2d1, Uaca, Adamts12, Mis18bp1, Zfp781b, Tnfrsf12a, Tnfaip6,
Masp1, Zfp281, Ctsc, Rybp, Prss23, Slc25a25, Ell2, Mapkapk2, Fam110c, Smndc1, Gm9797, Klf3, Sec11c, Vav3, Egfr, Rgs2, Myl12a, Peg12, Sgk1, Homer1, mt-Cytb, Tra2a, Dnajb11, Adgrg6, Dusp16,
Rabepk, Ptn, Epha2, Dusp10, Tcim, Rap1b, Drd1, Itgb1, Actc1, Rora, Baiap2, Cnn2, Trib2, Herpud1, Bambi, Dock10, Stim2, Lratd2, Klf5, Ddx5, Klhl21, Rbms3, Plk2, Stat3, Trim16,
Apol8, Ppp1r12a, Ptpn21, Trim8, Hspa5, Pdia3, Ing3, Synpr, Gm9869, Eif1a, Gm10146, Xbp1, Id3, Cavin1, Nes, Hey1, Pmaip1, Bmp2, Purb, Cenpf, Nptx2, Fzd1, Ano6, Areg, Pros1,
Gm10443, Tubb6, Rab6a, Hmga2, Igfbp3, Cfl2, Gla, Rap1gap, Fas, Mdm2, Acta2, Etf1, Ehd4, Sertad1, Slc30a4, Sez6l, Cxcl10, Dusp6, Zbtb2, Gm14862, Vmp1, Hbegf, Cdk6, Lpar6, Msrb3

Gene list: Transcriptomic Profile Trim8-Driven Neural GSE112810 1
Study: GSE112810
